# nocodazole-621

Organism: Homo sapiens
Source: Harmonizome dataset CMAP Signatures of Differentially Expressed Genes for Small Molecules
Set type: small molecule perturbation
Association: gene-small molecule associations by differential expression of gene following small molecule perturbation
Measurement: gene expression by microarray

Increased expression (100):
A4GNT ABHD5 ACOX1 AGPAT2 AKR7A3 AREG ARHGEF7 ARTN ASCC1 ASXL1 ATPAF2 ATRX B4GALT1 CAMSAP1 CAV3 CCNT1 COMMD4 COX5B CRCP CSNK1E CTTN CWF19L1 DDIT3 DMWD DUSP1
EEF1D EIF4A1 EPPK1 EXTL3 F2RL1 FOSL2 FOXC1 FSTL3 GRK6 GSTM1 GSTP1 GTPBP2 HABP4 HINFP HP1BP3 KLHL24 LIN7C LRRC42 LYPD1 MAST2 MSH3 MTR MVP NDE1 NFKB2
OSGIN1 PAPSS2 PCSK7 PDLIM4 PDXK PLCB1 PLXNA1 POTEKP PPCS PRKRIP1 PSMB4 RANBP10 RARA RBBP5 RCAN1 RGL2 RPS11 RPS17P5 SEC22B SEC24A SF1 SIDT2 SIGMAR1 SLC6A3 TAP2
TBC1D15 TFAP2C TGFB2 TMEM80 TNFRSF21 TRD TSC22D4 UBL3 UBQLN4 URI1 USF2 USP15 VWA1 WDR46 WDTC1 YIF1B ZBTB40 ZC3H7B ZFYVE9 ZMAT5 ZNF124 ZNF335 ZNF576 ZNF652 ZNF668

Decreased expression (99):
ABCA3, ADCY6, AGBL5, AGPAT3, ANXA2P2, AP1AR, ARHGEF17, ARHGEF5, ARL4A, ARMC6, ASB6, ASH2L, ATG2A, ATOX1, BRD7, CCDC9, CCNO, CCP110, CDC7, CEBPA, CEP70, CGREF1, CIC, CLEC16A, CRYL1,
DAPP1, DHRS1, DMTF1, DPH2, DRC4, DRD5, ECD, ECI2, EEF1AKMT3, EPM2AIP1, EPN3, FOXRED2, FUZ, FZD2, H1-2, H4C11, HECTD3, HMG20A, HOXC11, INAVA, IP6K1, KCNS1, KYAT3, MACIR, MB,
MCM3AP-AS1, METTL22, MLYCD, MSH2, MTMR6, NCOA4, NDUFS7, NMB, NOL6, NPPA, NPY1R, NRSN2, OAS3, PCBP4, PEPD, PMPCB, PNPLA6, PPP1R26, PRMT7, RAB4B, RBM14, RBM15B, REV3L, RFNG, RIC8B,
RNF111, SCML2, SCPEP1, SESN1, SHROOM2, SLBP, SLC25A13, SLC43A1, SRBD1, TAF2, TARBP1, TLN1, TRAPPC12, TRMT11, TSLIG2, TUBA1A, TUBB, TUBB6, TULP4, WDR44, XAB2, ZFC3H1, ZNF185, ZNF430
